Organism: Homo sapiens
Source: KnockTF
Method: differential expression after knockdown or knockout of a transcription factor or cofactor; direction is not given

Most changed genes, in the source's order (500):
FCGR3A, FGFBP2, CR1, NCAM1, KIR3DL2, NCR1, CYRIA, FGR, SPON1, ACE, PDK4, GZMH, KLRD1, OSBPL5, ABCB1, KRT72, SP5, B3GNT7, THY1, SLC44A3, MATK, FMN1, LINC03040, PDGFD, RNF217,
SH2D1B, WNT11, GLT1D1, EOMES, KIRREL1, ADAMTS14, ZNF423, BTNL8, EPHB2, TERT, CMKLR1, ESM1, NEBL, KCNE3, SLC4A4, CRTAM, LIM2, TOX2, GZMK, TTC24, CXCL2, CCNJL, WWC1, BEX1, GAS7,
DOCK5, AMOTL2, HOXB5, SLC30A8, BDNF, GPR87, IGFBP7, ALPK2, RFPL2, SNCG, MASP1, SLC7A14, HOXD9, CDH17, ENPP5, CDH23, SLC28A3, LTBR, CCL1, AK5, STYXL2, HABP2, NFIB, WDR86, SNAI2,
SEMA3A, MYO3B, PCDHGC3, SFRP2, ATP1A2, DLX3, CTXN1, NELL2, COL16A1, ADRB2, IL23R, WT1, CYP4F12, ERC2, S1PR3, ZFHX4, ABCA9, TCF7L1, LHX9, PPARGC1A, ANKRD1, SIGLEC6, CA2, SYT17, KCNJ12,
TMEM92, TAFA1, SPMIP7, PAGE5, FABP7, TARP, ABO, TMPRSS2, TUBA3D, VASH2, MT1H, PAX6, WDFY4, RNF175, GSTA1, MTRNR2L10, SIM1, POTEF, PGF, LDB3, BASP1, NGF, JCAD, DCLK1, SPIB,
TAS2R3, LCN10, BGN, PBX1, HOXC8, CX3CR1, PPP1R1C, MMP12, RIPK4, ADH7, SERPINE1, DNAH14, C10orf67, PATE2, LILRP2, SYNGR1, CXCL3, LY86, TRIM10, MUC17, WEE2, ZNF572, CYB561, PACSIN1, CD244,
TUBB8, FLT1, FAM30A, WNT7A, DAPK2, INMT, HEY1, ZNF704, CA8, PLPP3, SH3D19, SYK, C1orf21, EPHA4, CCL22, SIPA1L2, MATN2, GSTM1, SLC4A3, MTRNR2L6, LRRC26, NR2F2, FREM2, MT1G, SOX18,
ZFPM2, MEGF10, HES2, BMP8A, PRKD1, RDH12, SIX2, PPBP, ART3, TLL1, LY86-AS1, ADAM32, IGLL1, FASLG, EPB41L4B, CAPN6, GFPT2, PCDHGA7, COL1A2, RBPJL, ADAMTS10, INSYN1, GJB2, HLA-DPB2, FGF17,
SBF1P1, NUDT10, MAK, RAB6B, CKM, CBFA2T3, SLC14A1, FAM174B, HOPX, HTRA1, PLIN1, MIR3176, TRARG1, USH1G, CXCL13, VIPR1, LMO2, SLC49A3, INHBA, TMIE, BARX1, GLIS3, VGLL3, OCM, SPRY2,
PLEKHA6, LIPN, KRT80, SSTR1, RAX, MIR27A, CD207, DES, SLIT2, GARIN3, SHROOM2, SETBP1, CELF4, KCNJ11, TUBA3C, COL6A3, PRLR, GPA33, CHRNA1, ABCA13, CRISPLD1, TINAGL1, CR2, LRRC49, STIMATE-MUSTN1,
FRK, KLRF1, TKTL1, NUAK2, LRRC2, FERMT1, ENPP6, ZNF695, ANGPTL2, DGKG, TLE2, IGF2BP1, SGSM1, ADCY10, CHST15, LOC643387, RIN2, NNAT, MEF2C, SNORD101, FER1L6, FBXO27, CLU, EPHB3, PLXDC1,
MUC4, PRPS1L1, FBLN2, CSNK1A1L, CCN2, SCML4, DNAH2, ELOVL7, HOXC13, KSR2, OLFML2A, FCGR2A, CAPN8, NRAP, FLRT1, SH3GL3, SLC2A4, MFAP4, TUBA3E, NAA11, CCN4, TTC3P1, FOXG1, STAC2, LPL,
ZNF608, TMEM158, FJX1, FIGNL2, FLT4, COL6A5, KL, HOXB8, NACA4P, HEYL, XCL2, CYP2C8, LRRC10B, PDE3A, PAH, CCDC198, TPSB2, BCAR4, GRIN2C, ZSCAN5B, KLHL23, PDZD2, VTRNA1-3, BTNL3, ARG1,
CAV2, EBF1, WNT9A, TMEM47, KIR3DX1, CIMAP2, GFRA2, KRT8, ELAVL2, RPL19P12, ARHGEF17, IL19, AICDA, GSDMA, LPAR1, JPH4, DNAJC22, USP6, PCDH1, CAMK2A, GNLY, LARGE2, SCNN1A, RGMA, KIF19,
ZNF788P, CACNB2, HSPA6, IL24, GRID1, DOCK1, RPL13AP3, SPMIP8, ABCA6, ZNF702P, SCN3A, BOC, CAMK2B, PHYHIP, LOC388692, PAK3, POU6F1, PLXDC2, ANXA2P1, DOCK4, LOC646214, AFF2, HOXC9, WWC2, NPR1,
C10orf105, TRIM2, TMEM220, CACNA2D1, PCDH19, RHBDF1, FGF2, TWIST2, DTHD1, CXXC4, EPHA10, CYP46A1, CYP19A1, MT1A, CADM4, ASAP2, SLIT3, COL19A1, GSTM2P1, THBS2, GPR141, GPR85, APBA2, NOVA1, SEMA3C,
IGFBP4, DZIP1, ARHGAP42, ESYT3, RASAL2, CCN1, NRCAM, SLC8A2, COL4A1, SLCO4C1, CRMP1, PURG, COLEC12, CYP4F2, TRIM71, ATF3, HSPB7, SNORD38B, LRRTM3, IRAG1, CHST1, CATSPER1, CD300LD, ACADL, EFNA5,
PPP2R2B, SOX9, HOXB6, MIA2, ST6GALNAC1, ANKK1, MEIS2, FAT4, APBA1, CYGB, RCAN2, RPL10L, LPCAT2, TPM2, TCL1A, PPP2R3A, CTSW, CBS, EEF1A2, LIF, PAX3, SHOX2, LINC02908, DMBX1, FOXE3,
PCSK9, LORICRIN, NES, VANGL2, ABCC8, REDIC1, CLDN10, CEBPE, PTPN21, SNORD116-28, SCNN1B, CACNG3, ASPHD1, PYDC1, SLC6A10P, CLMB, CPLX4, SPMAP2, MACROD2, FOXA2, CECR2, MIR425, ANKRD34B, POPDC1, POPDC3,
FBP2, GRPR, ADCY1, PLXNA4, MEIS1, DOK5, ARHGEF10L, NR2F1, LRRK1, TBL1Y, DAB2IP, TACC2, COL4A2, EFNA1, VWF, THSD4, FOXC2, PRSS23, ITGA1, EPHA2, LGSN, ALPK3, ZNF878, HTR2B, KLRG1

Perturbed factor: FOXP3 (DataSet_03_427)
